TRNAU1AP
Homo sapiens, CM4AI KOLF21J CRISPRi Gene Perturbation Atlas, Harmonizome

Up-regulated genes (371):
AADACL3, AAR2, ABCC9, ABCG4, ACADL, ACTR3, ADAM20, ADAMTS9, ADCK1, ADGRL4, ADNP, ADRB2, ADRM1, AFF3, AIFM2, AKAP3, AKR1C2, ALAD, ALAS2, ALDH1L1, ALOX12, AMH, ANK1, ANKRD34A, ANKRD62,
ANO3, ANXA10, AP1S2, AQP6, ARHGAP9, ASCL2, ATOH7, ATP5MGL, ATXN7L2, B9D2, BBS12, BBS9, BCL2L15, BHLHE41, BPHL, BRME1, C10orf88, C1orf202, C6orf52, C7orf78, C8orf74, CALR, CAMK1G, CAPN14, CARD10,
CASP10, CASS4, CATSPERZ, CBLN2, CCDC196, CD248, CD37, CDH9, CDIPT, CDK2AP2, CEBPE, CEMP1, CEP120, CEP164, CHRAC1, CHRNA10, CIAO3, CLDN1, CLRN3, CNGA4, COL17A1, CPLANE2, CRB3, CRYBA1, CSNK2A3,
CSRNP1, CSTF2T, CTTNBP2, CUL1, CXCL17, CYB5R5, CYP2F1, CYS1, DCLK3, DCST2, DEFB131B, DEGS2, DHDH, DNAJA3, DNAJC12, DNMT3B, DOCK8, DPH6, EDA2R, EFHC2, ELAVL4, EMILIN2, EML3, ENSA, EPHA3,
EXOC2, EXOC3L1, F13A1, F5, FAM162B, FAM178B, FAM194C, FANCD2OS, FBXO8, FBXW10B, FCER1G, FCSK, FGD1, FMOD, FOXH1, FOXR1, FPGT, FPR3, FRAT1, FSTL5, FZD8, GABRA1, GABRD, GABRE, GALNT5,
GALR3, GDF6, GJD2, GLIPR1L1, GNG7, GP1BB, GPR150, GRAP, GRIK3, H2AC7, HAO2, HCRTR2, HDDC2, HEPN1, HERPUD2, HES7, HGF, HIGD1B, HIVEP3, HLA-DMB, HLA-DPA1, HLA-E, HSP90AB1, HSPA1L, HSPB9,
HTR7, IBA57, IGSF6, IHO1, IKZF5, IL1B, IL33, IL6, IL9R, INCA1, INHBA, IQSEC2, IRX4, ISLR2, ITGA8, JADE1, KALRN, KCNJ2, KCNJ4, KHSRP, KIF20A, KLF4, KRTAP5-11, KYNU, LCP2,
LGALS1, LHCGR, LMBRD1, LSM7, LTBR, LYG1, LYG2, LYNX1, MAGI3, MBIP, MDM2, MEP1B, MERTK, MFAP4, MIEF2, MIF, MOSPD3, MRRF, MYO16, MYO1G, MYO7A, MYOC, MYOZ1, MYRF, NBPF12,
NCR1, NDNF, NECAB3, NFATC2IP, NLRC4, NME5, NOS2, NOXO1, NPHS1, NPTX2, NRTN, NUTM2A, NXT2, OR1F1, OR56B1, OR6A2, OSBPL9, OXT, PADI4, PARPBP, PBOV1, PCDH17, PCDHB6, PCDHGA9, PDE2A,
PDE7B, PEX12, PFDN4, PFKFB2, PGBD2, PGBD4, PGF, PHF19, PKP4, PLEK2, PLK5, PLN, PLPP4, PNLIPRP2, POTEM, POU5F2, PPP1R16B, PPP2R5B, PRDM6, PRKCA, PROM2, PRRG2, PSME1, PTK6, PTPRM,
PVRIG, RASD1, RBM5, REELD1, REN, RGL4, RIPOR1, RNF14, RNF43, RP1, RPH3A, RPRM, RPS25, RRP1, RSBN1, RSPH10B2, RTL5, SAMD15, SEC14L6, SERF1A, SERPINI2, SFTPD, SH3TC2, SHBG, SHF,
SHPRH, SLC10A5, SLC17A8, SLC22A14, SLC25A20, SLC35F1, SLC66A1, SLC6A20, SMCO2, SMIM31, SMIM32, SMIM36, SMIM47, SNPH, SNRPF, SOX7, SPACA3, SPACA5, SPAG4, SPAG6, SPATA17, SPATA24, SPINK8, SPMIP1, SPSB3,
STING1, STYXL2, SUDS3, SULT1C4, SULT2B1, SV2B, SYCP1, TAS1R1, TBCA, TDG, TECTA, TEX48, TFPI, TGFB3, THTPA, TIMM17B, TLR5, TMA16, TMC2, TMCO6, TMEM135, TMEM150B, TMEM151A, TMEM178B, TMEM191C,
TMPRSS11E, TMPRSS11F, TMPRSS3, TMUB2, TNFSF4, TPR, TRAF6, TRAPPC14, TREM1, TRIM50, TRMO, TRPC6, TRPC7, TSC22D4, TSFM, TTLL11, TTLL9, TXNDC17, UBXN10, UNC119, UNC80, UPK1A, UPK2, USP35, VAMP7,
VENTX, WAS, WDR75, WFDC13, WNK1, WNT9B, XPO4, XRCC6, YY2, ZBBX, ZBTB14, ZFP57, ZIM3, ZKSCAN8, ZMYND19, ZNF133, ZNF207, ZNF284, ZNF582, ZNF75D, ZSWIM5
